# AGO1

Organism: Homo sapiens
Source: CM4AI KOLF21J CRISPRi Gene Perturbation Atlas, Harmonizome

Up-regulated genes (217):
AANAT, ABI1, ACOX2, ADGRA1, ADGRG1, ADGRG3, AIPL1, AK5, AKR1B15, ALAS2, ANGPTL3, ANGPTL5, ANGPTL7, ANKS1B, ANXA2, APBB2, APOA5, APOBEC1, AQP1, ASB17, ASCL2, ASIC4, AXDND1, B4GALNT2, BIRC3,
C11orf87, C15orf62, C16orf82, C1orf53, C7orf57, C8B, CCDC68, CCR6, CD53, CDH10, CDH17, CERKL, CFAP206, CFAP99, CFB, CFHR3, CLCNKB, CLDN18, CLDN2, CLEC17A, COL20A1, COX6A2, CRYAA, CSMD2, CTAGE9,
CXCL1, CYP2E1, DCAF11, DCAF4L1, DCAF8L2, DEFB131B, DNAJC22, EI24, EPHA10, EPX, ERP27, ETFA, ETV3L, EXOC3L1, FAM181B, FAM186B, FGL2, GABRA4, GCGR, GDF10, GDF6, GFAP, GFRA2, GLYAT, GMFG,
GNAQ, GPR146, GRIN3B, GYPB, H1-5, HAPLN4, HCLS1, HCRTR2, HES3, HEXD, HGD, HIC1, HIGD1B, HK3, HKDC1, HORMAD1, HS3ST6, ICAM4, IGFBP1, IL2RB, IL36G, IL40, INSL6, ITIH2, IYD,
JMJD8, KCNC2, KCNE1, KCNE4, KCNH3, KLHL31, KLHL7, KLK14, KMO, KRT17, KSR1, LAMP3, LGALS12, LGALS14, LIN28B, LRFN4, LRRC73, LRRN4, LYNX1, MAP3K19, MATCAP2, MCHR1, METTL2A, MOV10L1, MPPED2,
MS4A3, MYOM2, NAT2, NEU4, NMBR, NPFF, NPHS2, NPIPB7, NPR3, NR1I3, NR4A3, NRDE2, NRG2, OR10AG1, OR10G3, OR52N4, OR8J1, P2RX5, P2RX7, PADI3, PAX8, PCDHGC4, PCSK5, PEAK3, PIWIL4,
POLR2D, PRKCB, PRLHR, PTGER2, RANBP3L, RFX2, RGS4, RHOXF2, RNF39, RNPEP, RP1, RSPH4A, RUNX3, S100B, S100G, SAMD11, SCN10A, SEC14L2, SELPLG, SERPINB8, SEZ6L, SHCBP1L, SHE, SKIC3, SLC26A9,
SLC30A2, SLC35D3, SLC35G5, SLC51B, SLC6A4, SMTNL1, SNTN, SPATA9, SPINK4, SPMIP10, SPTB, SRPX2, STAB1, STEAP4, SUN5, SUPT20HL1, SYK, TAS2R10, TAS2R19, TBX10, TEX13D, TEX26, TLX2, TMC3, TMEM150B,
TMEM212, TMEM82, TMPRSS13, TNFRSF13B, TP63, TREM1, TTLL9, TUBA3E, VENTX, VPS13A, VSTM2A, WNT2, ZBTB12, ZFP69, ZNF287, ZNF534, ZNF831
